Organism: Homo sapiens
Source: Enrichr library LINCS L1000 Chem Pert
Set type: genes differentially expressed after treatment with a drug or compound
Resource: https://clue.io/

Up-regulated or higher (57):
- ADA (adenosine deaminase)
- ADH5 (alcohol dehydrogenase 5 (class III), chi polypeptide)
- AGER (advanced glycosylation end-product specific receptor)
- AKAP13 (A-kinase anchoring protein 13)
- ALG12 (ALG12 alpha-1,6-mannosyltransferase)
- APOB (apolipoprotein B)
- APOE (apolipoprotein E)
- ARHGAP28 (Rho GTPase activating protein 28)
- B3GALT4 (beta-1,3-galactosyltransferase 4)
- BATF (basic leucine zipper ATF-like transcription factor)
- BAZ2A (bromodomain adjacent to zinc finger domain 2A)
- BIN3 (bridging integrator 3)
- C5 (complement C5)
- CA12 (carbonic anhydrase 12)
- CACTIN (cactin, spliceosome C complex subunit)
- CACYBP (calcyclin binding protein)
- CBFA2T2 (CBFA2/RUNX1 partner transcriptional co-repressor 2)
- CCHCR1 (coiled-coil alpha-helical rod protein 1)
- CDK2 (cyclin dependent kinase 2)
- CEP104 (centrosomal protein 104)
- CGGBP1 (CGG triplet repeat binding protein 1)
- CLPX (caseinolytic mitochondrial matrix peptidase chaperone subunit X)
- CRY2 (cryptochrome circadian regulator 2)
- CYP1A2 (cytochrome P450 family 1 subfamily A member 2)
- DBH (dopamine beta-hydroxylase)
- DEFB1 (defensin beta 1)
- DHX38 (DEAH-box helicase 38)
- DLGAP1 (DLG associated protein 1)
- DLGAP4 (DLG associated protein 4)
- DNAH3 (dynein axonemal heavy chain 3)
- DNAJC9 (DnaJ heat shock protein family (Hsp40) member C9)
- DSG2 (desmoglein 2)
- ECD (ecdysoneless cell cycle regulator)
- EP400 (E1A binding protein p400)
- FOXC2 (forkhead box C2)
- GHR (growth hormone receptor)
- GMNN (geminin DNA replication inhibitor)
- GYG2 (glycogenin 2)
- IL17RC (interleukin 17 receptor C)
- MSH6 (mutS homolog 6)
- NAXD (NAD(P)HX dehydratase)
- NOTCH1 (notch receptor 1)
- NXT1 (nuclear transport factor 2 like export factor 1)
- POLR1HASP (POLR1H antisense, pseudogene)
- PSMG1 (proteasome assembly chaperone 1)
- SYNE2 (spectrin repeat containing nuclear envelope protein 2)
- YKT6 (YKT6 vesicular SNARE protein)
- ZNF132 (zinc finger protein 132)
- ZNF148 (zinc finger protein 148)
- ZNF839 (zinc finger protein 839)
- ZNF84 (zinc finger protein 84)
- ZNF93 (zinc finger protein 93)
- ZNHIT1 (zinc finger HIT-type containing 1)
- ZNRF4 (zinc and ring finger 4)
- ZP2 (zona pellucida glycoprotein 2)
- ZPBP (zona pellucida binding protein)
- ZRSR2 (zinc finger CCCH-type, RNA binding motif and serine/arginine rich 2)

Down-regulated or lower (51):
SMC3, NTRK2, IGFBP2, CCNH, PTMA, KNG1, FLAD1, CAPRIN1, NENF, KIAA0319L, IPO7, NPAS2, COPS8, ECPAS, CADM4, NPY, DSN1, APEH, ACADL, APMAP, NPM1, ZWINT, CDC14B, RASA1, SOX11,
ADGRE3, PHKA1, TRPM3, ZXDB, PDIA6, CYLC1, EDA2R, PKLR, REEP4, ZXDC, NFIB, MYCBP2, ATP2B2, LAGE3, NPM3, ITGA6, DUSP3, ATP6V1D, BMP7, BCAR3, TOR1A, HYOU1, C6orf62, BNIP3, ZWILCH,
EED

Gene set: CPC002 VCAP 24H-maprotiline hydrochloride-10.0
